Gene set: CRCGN017_MCF10A.WT.HP_24H:F13
Species: Homo sapiens
Database: Harmonizome dataset Carcinogenome Chemical Perturbation Carcinogenicity Signatures
Description: l-ascorbic acid 100.97 um perturbation at 24 h in MCF10A.WT.HP (Carcinogenome)
Set type: small molecule perturbation
Association: gene-small molecule perturbation associations by differential expression of gene following small molecule perturbation
Measurement: gene expression by L1000 assay

Increased expression (19):
SNAP25, MNAT1, CCP110, PTGS2, EPHB2, ABHD4, WIF1, TBX2, VGLL4, CDK5R1, TBXA2R, ATP6V1G2, NSG2, SATB1, SNAP91, CNRIP1, NCKAP1, CTNNA2, CYFIP1

Decreased expression (30):
PCNA KRT14 DHRS7 MRPS2 SGK1 CHMP4B ETFB OXA1L PAEP DNAJA3 EIF5 PSMB8 PPP1R26 SNX7 PDZK1IP1 PFN1 WASHC4 CYB5R2 REC8 AGPAT2 MED22 PLAAT3 SIRT1 DPP4 VAMP8
DEGS1 SNRPB NVL SUPV3L1 ABCA8
